# Down Syndrome DOID-14250 human GSE23910 sample 494

Organism: Homo sapiens
Source: Enrichr library Disease Perturbations from GEO
Set type: genes differentially expressed in disease samples or models against controls
Resource: http://www.ncbi.nlm.nih.gov/geo/

Up-regulated or higher (361):
ALDH3B1 AMH CYP11A1 LOC100505938 YBX3 CPN2 STX11 C20orf141 MAGI2-AS3 SPATA20 CACNA1B PITX1 FOXR1 FRMD8P1 CFAP70 DLX3 MEIS2 SLC30A2 SLC67A1-AS ADAMTS14 NAIP MIAT HAMP PDE3B CASZ1
AMER3 CASC2 OLFML2B TANGO2 EFS HP MUC5AC CIMAP1D NKX3-1 PCSK4 ROGDI PGGHG CCL21 ROBO3 ZNF2 REXO1 LINC00626 TMEM239 ARID3A LYPD1 OXT ADAMTS13 PRSS36 CHL1-AS1 SH3PXD2A
LOC101929122 ALPK2 SLC22A5 FGD1 C1QTNF6 LOC100507487 ADD2 ERVH-4 PLPPR2 MMP28 CCER2 FOSB MASP2 CACNA1A TRIM46 PANX3 SLC25A37 RTN4RL2 CLEC4M MGC70870 KCNMA1 LRG1 TDRD10 FBXL7 LINC00469
TMEFF2 ACBD7 TMEM89 DHX34 SYT9 CARMIL2 SLC27A1 MAG TMEM51 NPM2 WIPF3 TCF23 CYP2W1 ARHGEF4 FZD10-AS1 H2AB2 RASL12 PDXK NRN1 PKLR PPIEL LOC102546299 ARHGEF15 KIRREL3 JMJD1C-AS1
ADM ERVH-3 SCRT2 ALOXE3 ADAM6 NKG7 PLA2G1B MUC5B AGTR1 PRRX2 CSAG1 MAGEC1 LRRC18 CORT THBS1 AVP TMEM217 C8orf44 CYP7B1 MYBPC2 INSL3 CSE1L-DT CORO6 LMX1A LOC399851
ASAP3 SOCS3 LINC00339 ZNRF4 FOXE1 LOC440792 KRTAP1-1 GJA4 CROCCP3 PRRT2 LINC01547 ADAMDEC1 MYCBPAP PEA15 PDK4 LRRC49 LOC101927181 ROBO1 S100A13 TNFRSF25 LIMS3 CTBP2 NBL1 RIMBP2 LEPROT
HBG1 MELTF-AS1 MIR99AHG PTX3 ACR MYCN SMR3A CHGA FAM201A IGLON5 FAM149A F7 COL16A1 SAA4 KCNN2 TWIST1 HOXB13 RASD2 FLJ23867 CYYR1 SHB SHANK1 PFKFB3 PLD6 FAM43B
GGT8P HNF1A TEF LGALS12 SPTB UTF1 PRM3 FAXC VSX1 POLR2J2 RPA4 NEAT1 MAFA OR4C46 FLT4 SRRM3 TRABD2B PCDHB7 TMEM139 IGF2 LTK MUC3A WNT11 KMO SLITRK4
CAMP NOS1 DEPP1 PCNX2 SLC22A15 CASKIN2 IL10 KRTAP4-12 CDH4 OBSL1 CHST6 POLR2A MYH3 SYT5 IRS2 CEBPB SPRR2C KCNG1 LOC101929680 TMEM38A TACR2 HSPB6 SOAT2 THEM5 KRTAP5-8
LOC441204 NPY4R HSPA1A HCG25 TSPAN10 PPM1F KIFC2 C1orf226 RPL23AP32 MAGEA6 NSUN6 MYOZ3 SOX9 NCKAP5 BAGE SMIM1 HOXA2 TTTY13 FIBCD1 IQCN CA11 CDC50B EMILIN1 IGF1R LOC100130456
GNG13 LINC02870 BEST4 ITGA7 UPK3B INTU STPG1 LOC101927948 CATSPERZ TMCC2 PGM5 CYP2B6 ZNF514 PAX4 TRIP10 SPMAP2 CEND1 SH2B2 STAB2 TSNARE1 PPID PCDHGA12 SLC35E4 IGF2BP3 LRRN3
CASP8 R3HDM2 KRTAP19-1 VWA5B2 ZNF683 MLLT1 CCN1 LONRF3 HSPA6 MUC2 MYOM1 EDN1 LURAP1 ARSF SH3RF2 TNNC2 HBB TNNI2 RUNDC1 ANKRD24 TFF3 REEP6 MOB3B LOC100129455 KIR2DS4
MUC6 CTNNB1 ZNF577 PTGR2 NPHS2 DOK4 PCDHB9 H2BW4P RGS16 NKX2-3 TCEA3 ADAMTS9-AS2 MYCT1 CLIC5 LOC440173 CPEB1 TNNT3 PDE1A PPP6R1 LINGO4 NABP2 ETS2 IL27 IL40 AQP5
FOXC2 GPT NACA4P CATSPERQ ZNF713 SLC25A47 RHO TBX1 MC1R HSBP1L1 CSGALNACT1 LOC100131170 GNAZ B4GALT2 DYNLT2 BFSP1 MRC2 PRPF40B CFAP263 IGFBP5 CLEC10A TMEM255B ACCS NPAP1 MT1A
FAM90A1 NUAK1 TDRD12 GPIHBP1 EPAS1 PYY2 SPR PAOX FOXA3 DUSP13B RUNX2

Down-regulated or lower (239):
RFX3, LAT, AP4M1, LRR1, NUSAP1, KIF24, LGMN, IGHA1, KRTAP2-3, IGKC, H1-10, CDK5RAP1, CENPN, IL2RG, TICRR, TMBIM4, ERP27, PPP2CA, TBC1D19, PRPS1L1, CAMKK1, PAK2, TWF2, ECH1, GOLGA7,
ST3GAL6, APBB1IP, SLIT1, QARS, OSTF1, POLR2M, SNRPN, KIF11, LEMD3, WDR36, DEPDC1B, CCNB1, AHSA1, CLIC3, ATP23, CD164, IGLV1-44, RRM2, PLK1, CD1A, ADAM10, TYMS, MKI67, PAFAH2, RPS26,
AMFR, REC8, ASPM, SMG9, FAM76B, CD1D, ARHGAP32, CRLF1, SHKBP1, PEX16, CDK1, CDKN3, MZB1, CD74, CEP55, ERLEC1, ACAA1, ACTA2, SYPL1, SPC25, IMPA1, GNAI2, PIMREG, TSC22D3, SIT1,
SACM1L, PPIL4, ASF1A, SLAMF1, E2F8, NUF2, PBK, IL20RB, GOSR1, CD1B, H4C2, ARL4C, DUSP2, MAD2L1, EIF5A, RAE1, HLA-DQB1, SNURF, CD99, ZNF711, UCP2, CXCR4, ECT2, LRRC39, LAPTM5,
GTSE1, ESPL1, UBLCP1, TMSB15A, SCAI, PCLAF, OTUB1, KRAS, IGKV3-20, CPVL, RUVBL2, RUVBL1, ARHGAP15, DNMBP, SKA3, MPHOSPH9, USP1, FERMT3, SH2D1A, NUP93, RPAP3, UPB1, RAD51AP1, VCP, SPC24,
MYB, TPX2, CHRNA3, DBNL, HNRNPKP3, MORF4L2, RNF38, TOP2A, FEN1, SNRPA1, RAB12, HJURP, DISP2, IGLV@, SDHC, METAP1, XBP1, ERAP2, CYAT1, CDCA8, E2F7, CYP2U1, TRMU, SAXO6, FAM91A1,
RAN, COPE, LORICRIN, IRF8, MELK, H4C13, CYB5R4, MS4A7, RPN2, TNFRSF17, ANP32CP, FLT3LG, DGKA, C1QTNF3, SGO2, B3GLCT, MAP4K1, HMMR, PSMD2, CD1C, KIF20A, ALOX5AP, TMEM131L, ZNF451, CHAMP1,
FH, PARPBP, RASA1, TMPO, SDHA, FLT3, TRAPPC1, IGHG4, ITM2C, ITFG1, SARAF, SNRNP70, SELENOT, TRAT1, THBS4, VMA12, KIFC1, LAIR1, DPY19L4, TACC3, CDKN2C, BUB1B, POLA2, COMMD10, PPIH,
BARD1, CERK, NPPC, AK9, POTEF, C3orf52, UBA3, SAPCD2, BCL2L1, RANGAP1, CCNA2, LIPT2, TSPOAP1-AS1, KIF23, DOCK8, HIRA, CCNB2, ATF1, PDXP, SLF1, PCMT1, ETFA, TTK, PCCB, C9orf72,
CALN1, TRAP1, HERC2P7, RMI2, VTA1, MAGED2, ARID2, AEBP1, ESCO2, ANP32D, LEF1, ANKRD20A5P, VRK3, ACAP2

Study: GSE23910
